orciprenaline
Homo sapiens, DSigDB

Evidence: expression signature from Connectivity Map microarrays

Down in HL60 cells (4):
- BATF3 (basic leucine zipper ATF-like transcription factor 3)
- HDAC9 (histone deacetylase 9)
- SLC39A14 (solute carrier family 39 member 14)
- TRHDE (thyrotropin releasing hormone degrading enzyme)

Up in HL60 cells (42):
- ABCA1 (ATP binding cassette subfamily A member 1)
- ANXA1 (annexin A1)
- ARL4C (ARF like GTPase 4C)
- AXL (AXL receptor tyrosine kinase)
- CCL20 (C-C motif chemokine ligand 20)
- CD38 (CD38 molecule)
- CD86 (CD86 molecule)
- CFLAR (CASP8 and FADD like apoptosis regulator)
- CHN2 (chimerin 2)
- COL4A2 (collagen type IV alpha 2 chain)
- CREM (cAMP responsive element modulator)
- DNAH17 (dynein axonemal heavy chain 17)
- DOCK4 (dedicator of cytokinesis 4)
- DUSP4 (dual specificity phosphatase 4)
- EPB41L3 (erythrocyte membrane protein band 4.1 like 3)
- FTH1 (ferritin heavy chain 1)
- FTH1P5 (ferritin heavy chain 1 pseudogene 5)
- GABARAPL1 (GABA type A receptor associated protein like 1)
- GABARAPL3 (GABA type A receptor associated protein like 3 (pseudogene))
- GPR183 (G protein-coupled receptor 183)
- HMGB3 (high mobility group box 3)
- IL24 (interleukin 24)
- KYNU (kynureninase)
- MICAL2 (microtubule associated monooxygenase, calponin and LIM domain containing 2)
- MX2 (MX dynamin like GTPase 2)
- NR4A2 (nuclear receptor subfamily 4 group A member 2)
- NR4A3 (nuclear receptor subfamily 4 group A member 3)
- NT5E (5'-nucleotidase ecto)
- OLR1 (oxidized low density lipoprotein receptor 1)
- PDE4B (phosphodiesterase 4B)
- PLSCR1 (phospholipid scramblase 1)
- PNOC (prepronociceptin)
- PPP1R16B (protein phosphatase 1 regulatory subunit 16B)
- SAT1 (spermidine/spermine N1-acetyltransferase 1)
- SDC2 (syndecan 2)
- SGK1 (serum/glucocorticoid regulated kinase 1)
- SH3TC1 (SH3 domain and tetratricopeptide repeats 1)
- SIPA1L1 (signal induced proliferation associated 1 like 1)
- SLC16A10 (solute carrier family 16 member 10)
- SMOX (spermine oxidase)
- THBS1 (thrombospondin 1)
- TIMP1 (TIMP metallopeptidase inhibitor 1)

Down in PC3 cells (15):
ADRB2, BCL2L1, BCL7A, CALR, CCN1, CCN2, DENND3, FOSL1, GBX2, HMGA1, SERPINE1, SORBS3, SPANXB1, TNP2, YWHAE

Up in PC3 cells (63):
- GFPT2 (glutamine--fructose-6-phosphate transaminase 2)
- CSGALNACT1 (chondroitin sulfate N-acetylgalactosaminyltransferase 1)
- CXCL2 (C-X-C motif chemokine ligand 2)
- S100P (S100 calcium binding protein P)
- ANTXR1 (ANTXR cell adhesion molecule 1)
- UTP18 (UTP18 small subunit processome component)
- SCAMP1 (secretory carrier membrane protein 1)
- LYPD3 (LY6/PLAUR domain containing 3)
- ID1 (inhibitor of DNA binding 1)
- RAB2A (RAB2A, member RAS oncogene family)
- CD55 (CD55 molecule (Cromer blood group))
- SMOX (spermine oxidase)
- EPAS1 (endothelial PAS domain protein 1)
- ITPR1 (inositol 1,4,5-trisphosphate receptor type 1)
- CTH (cystathionine gamma-lyase)
- DUSP1 (dual specificity phosphatase 1)
- ANXA10 (annexin A10)
- IL11 (interleukin 11)
- TACC2 (transforming acidic coiled-coil containing protein 2)
- TM4SF1 (transmembrane 4 L six family member 1)
- HSD17B2 (hydroxysteroid 17-beta dehydrogenase 2)
- TFF1 (trefoil factor 1)
- CTSZ (cathepsin Z)
- TBL1X (transducin beta like 1 X-linked)
- CXCL3 (C-X-C motif chemokine ligand 3)
- ARG2 (arginase 2)
- FGFBP1 (fibroblast growth factor binding protein 1)
- CD24 (CD24 molecule)
- PGK1 (phosphoglycerate kinase 1)
- TWF1 (twinfilin actin binding protein 1)
- PITPNC1 (phosphatidylinositol transfer protein cytoplasmic 1)
- MCL1 (MCL1 apoptosis regulator, BCL2 family member)
- SERPIND1 (serpin family D member 1)
- ENO1 (enolase 1)
- STC1 (stanniocalcin 1)
- VDAC3 (voltage dependent anion channel 3)
- TFG (trafficking from ER to golgi regulator)
- SLC7A5 (solute carrier family 7 member 5)
- SERPINB5 (serpin family B member 5)
- MAP7 (microtubule associated protein 7)
- AKAP12 (A-kinase anchoring protein 12)
- SH2D2A (SH2 domain containing 2A)
- CEMIP (cell migration inducing hyaluronidase 1)
- AQP3 (aquaporin 3 (Gill blood group))
- DMBT1 (deleted in malignant brain tumors 1)
- AVPI1 (arginine vasopressin induced 1)
- ISG20 (interferon stimulated exonuclease gene 20)
- TFPI2 (tissue factor pathway inhibitor 2)
- KCTD12 (potassium channel tetramerization domain containing 12)
- PTGES (prostaglandin E synthase)
- ARL14 (ARF like GTPase 14)
- CYP26B1 (cytochrome P450 family 26 subfamily B member 1)
- CREM (cAMP responsive element modulator)
- SAR1A (secretion associated Ras related GTPase 1A)
- GPRC5A (G protein-coupled receptor class C group 5 member A)
- ABCA1 (ATP binding cassette subfamily A member 1)
- PTHLH (parathyroid hormone like hormone)
- PTP4A1 (protein tyrosine phosphatase 4A1)
- IL33R (interleukin 33 receptor)
- PLA2G4A (phospholipase A2 group IVA)
- MPZL2 (myelin protein zero like 2)
- BCL2A1 (BCL2 related protein A1)
- GK (glycerol kinase)
